SLC5A6
Homo sapiens, CM4AI KOLF21J CRISPRi Gene Perturbation Atlas, Harmonizome

Up-regulated genes (196):
ACTA1, ADAMTSL5, ADGRE5, AHSG, AKT1, ALX4, AMBRA1, APBB1IP, APOC4, AQP7, ARR3, ASB17, ASB9, ATP1A4, BEST3, BEX5, BST1, BTNL2, C18orf63, C2CD4A, C2orf66, C7, CACNA1S, CADM4, CCDC127,
CCDC27, CCL27, CD5L, CD80, CDKN2B, CELF3, CEP295NL, CERKL, CFAP107, CFAP95, CHI3L2, CHRDL2, CIB4, CLEC19A, CMTM4, CORO6, COX6A2, CRYGB, CSNK2A3, CTF1, CXCR4, CYP2D6, DNAJC7, DNLZ, DPF3,
DRC7, EEF1AKMT3, EFCAB12, EGR3, EME2, ENDOU, F5, FAM163A, FGF10, FGF16, FGF21, FGF23, FGF4, GATA1, GCSAM, GCSH, GDF9, GEMIN2, GFRAL, GJA9, GJB1, GJB6, GJD2, GLYAT, GPR132,
GPR55, GPR75, GSDMC, H2BW2, H3C13, HBZ, HRG, IFIT1B, IL17REL, IL1A, IL22RA1, ITGAL, JCHAIN, KCNA3, KCNC2, KIF3C, KRTAP10-2, LANCL3, LMO4, LMX1B, LOC114841035, LOC124901449, LOC124903372, LOXL4, LPAR5,
LRRC24, LRRC32, LRRC3C, LTA, LURAP1L, METTL1, MINAR2, MNX1, MPL, MRPS9, MX2, MYEOV, MYH8, NCKAP1L, NELL1, NOTCH2NLB, NRN1, NT5DC2, NUTM2D, OIT3, OSGIN1, P2RX2, PAX6, PCDHA5, PCDHB10,
PCDHGA12, PEAK3, PGC, PGM1, PLCZ1, PLEKHG7, PODN, PRAP1, PRB1, PRCC, PRL, PRSS36, PSAPL1, PSMD2, PSORS1C2, PTGFR, PVRIG, RAB44, ROPN1B, RPS17, RSPO3, S100Z, SBSN, SCGN, SEC61A1,
SET, SF3A1, SF3B3, SIM1, SIRPD, SIX1, SKIC8, SLC22A16, SLC6A12, SLC6A13, SLC9C2, SMAGP, SMPD3, SNRPF, SPACA5, SPMIP2, SPRN, STAR, STON1, TAS2R19, TBATA, TBX21, TBX3, TDO2, TEKT5,
TEX12, TMPRSS3, TNFSF18, TRIM31, TSPAN19, UTP25, VCX, VCX3A, VCX3B, VMO1, WBP1L, ZBTB48, ZC3H11B, ZCCHC12, ZGLP1, ZIC4, ZNF12, ZNF335, ZNF648, ZNF738, ZNF90
